# Genes Down-Regulated In Pons Of 28 Week WT Mice Vs Atxn 1 154Q/2Q Mice Both Treated With Vehicle GSE114674

Organism: Homo sapiens
Source: Enrichr library HDSigDB Human 2021
Set type: gene signatures collected for Huntington's disease research
Resource: https://www.hdinhd.org/

Genes (1473):
GADL1, RAB32, ZSWIM1, MIER3, CNOT10, MCM9, KANSL1, RAB34, SNX4, PDE7B, ZNF250, TPTEP2-CSNK1E, VANGL2, SLITRK5, CWC22, EZH1, PPM1G, KBTBD4, CENATAC, SAMD14, ZSCAN21, POLDIP3, ENDOV, CSTF2T, FPGS,
URB1, AASS, USF1, TNIK, PCDHGB6, SUPT5H, PNN, UNK, FSBP, ZNF335, CADM1, ZNF263, RASAL2, FBXL6, SOX8, PARP12, TIFA, PDGFC, AEBP2, CRYZ, SLC9A5, DDX5, TRRAP, PDPN, ANKDD1A,
METTL26, BTF3L4, REXO1, PIAS1, FAM110C, MAGED2, RBM27, MECP2, PTPRH, ZNF436, ABHD16A, GTF2IRD2, ZNF644, GTF2IRD2B, ZFP64, HOOK2, BAHCC1, ZCCHC12, TOE1, NUDT17, CSNK1E, ICE1, HPS1, UBA1, STAT5A,
CDK10, PCDHGA11, PCDHGA10, DBR1, TRIM33, CDK12, NSUN7, AGPAT2, SCG5, ATXN7L2, DHX32, GBA2, STX5, GLI1, MBIP, HCFC1, MED23, MEF2A, TCHH, NCKAP5, RO60, ZNF704, ONECUT1, ZNF205, RPS27,
SETD1A, OXSM, ULK3, WDR33, ONECUT2, LGALS8, SETBP1, NEURL4, CWF19L2, GOLGB1, DZIP3, SLC36A2, NYNRIN, ZNF395, IRX5, FAM135A, RTP4, PRPF6, TMEM43, RCN1, TUT4, PALLD, TNRC6C, ZSCAN2, WDR43,
FASTKD1, MRPL58, SCML2, RTBDN, CNOT3, CELF2, RSRP1, UBE2H, NBDY, SLC23A2, APEH, PEX14, PDK1, LRRC4, EXOSC2, IKZF2, MDGA2, ACY3, KLHL22, ZFR, VWA5A, CDH6, POU3F4, TERF2IP, ABLIM3,
STXBP2, RCCD1, VPS16, GPRASP1, GLRA3, UBP1, PRPF38A, ZNF148, QRICH1, CCSER1, PTPRN2, TRIM7, SCAPER, ZKSCAN2, GUCY2D, ARID4B, CUL7, PDLIM5, AXIN2, PPP1R10, METAP1D, PDE4B, GDI1, NOP56, PLPPR3,
ARL10, EXOSC10, AKAP13, ARMCX4, VMAC, SLC52A2, USP18, TCTN1, WLS, MYCL, APOBEC3H, L3MBTL3, ZCCHC14, HEXD, AHI1, PTPN20, DPH7, FUBP3, KATNB1, RELN, FAHD2A, CASD1, AGBL5, SPRN, NUP210,
HAP1, WASH2P, SEMA3D, SLC1A6, TOX3, HFM1, ARMCX1, TCEAL3, GTF2A1, ANAPC5, RNF114, MORC2, PRRC2C, POLR1C, MYBL1, ZNF853, CD46, ALDH2, STIM1, MBD5, KHDRBS2, CCAR2, DOP1A, TBC1D22B, PLEKHA7,
DACT2, MORC4, ZNF160, BEX4, USP51, ORMDL3, COX6B2, TENM2, BRCA2, RNF31, SPATA7, LRFN5, EIF4ENIF1, FKBP1A, MR1, RFX5, IPCEF1, SUGP1, NALCN, CDON, PDIK1L, VPS11, DLGAP2, EEF1A1, TADA3,
IP6K1, STK3, CYP4V2, ANO7, RAI1, HILPDA, TRIM56, FOXR2, RAPGEF2, ZBTB48, RNF144A, ZNF507, CNTNAP1, SFRP2, RUNDC3B, SIN3A, MX1, MROH7, GABRR2, LRRC41, ZNF740, AFF4, SLC4A10, ARIH2, ZBTB45,
TMEM39B, USP47, ADGRG1, PRPF8, PPP2R3A, LYSMD3, KMT2D, ZNF513, ARMC8, CEP85, GRIN2B, H3-5, BCL2L11, UBE2I, ZER1, TMEM191B, PRMT1, CYP2J2, SPOP, SLC29A2, FAM117B, MBTPS1, ACOT2, ZBTB11, BCL11B,
PNCK, ZNF286B, MLST8, ZFHX3, FBXL20, DCAF10, BARHL1, ZFX, STAT5B, ATP9A, ZNF251, ETFDH, RLF, MPP2, METTL2A, BNIP5, EGF, CCDC142, SUV39H1, THOC2, CCDC141, KDM2A, ACADM, PCGF1, CRTC2,
ZFP1, NT5DC1, PDE4DIP, PCDHGA9, HIRIP3, FAT4, EPB41L4B, USP42, ERF, GAA, KAZALD1, TGS1, FBN1, ARMCX5, QPCT, TMC3, CBX8, DNAH7, APOBEC3D, DCAF5, MCM5, FXYD6P3, EWSR1, ZNF865, SLC60A1,
ZZEF1, EPHB6, EPC2, BTG3, CD1D, FRAT2, TMED8, FLOT1, ATXN1, PROSER1, POC1A, SLC60A2, SSRP1, PFAS, HFE, INAFM2, FXYD6, CNOT6L, RBM43, PCDH10, ACOT1, N4BP2, SELENBP1, MAGEL2, ATF7IP,
PPL, PEG3, FOXRED2, CRYBB3, IFI27, ACKR3, CC2D2A, ZNF687, REST, ZNF429, LRCH3, CPNE1, UBQLN2, EDA2R, MEIOSIN, SCN2A, PCDHA5, GRID1, FLNA, WASH6P, ALOXE3, PHYH, MEGF8, PLAGL2, MYSM1,
LAS1L, FOXP4, FEM1A, IFIT2, POLR2A, PTK7, NUDCD3, FOXJ3, ANTXR2, NAV1, NR2C2, SHD, B9D2, CRYL1, RNH1, ZSCAN25, ZC3H6, DENND1A, GPR135, ALDOB, TRAFD1, PCNX4, ETFBKMT, DEDD2, GPR85,
WDR6, ZRSR2P1, DOT1L, PARVB, THSD7A, ZFP90, THAP3, CDC26, MAML2, TAP2, KY, POLD2, RGP1, ZNF213, PTPRN, LGALS3BP, MAP1S, SIMC1, MGAT1, FAM171B, EPM2A, ARHGEF7, PSME1, LPCAT1, WASHC1,
SNHG8, ZFAND4, SHQ1, CPEB4, ZNF827, RNF25, IFIH1, HIVEP1, NT5E, TCEAL5, ZMYM5, HMGXB4, ZNF334, FBXO10, ITM2C, APMAP, MYL6B, NFXL1, SPG11, MGRN1, IGSF9, SHMT1, PELP1, BARHL2, CCHCR1,
ZBED4, ZNF354B, NFE2L3, ASB7, RIN2, GNA11, KDM4B, LIN28B, RACGAP1, ROBO2, ARHGAP18, ASTN1, GABRG1, NLE1, MED13L, CSTF2, USP41P, PTBP1, PCDH15, PPP1R3F, SLC7A6OS, KRABD3, ZNF121, SHPRH, TMEM131,
ARHGEF15, ILF3, GPR156, HOMEZ, DCP1A, IRGM, CHKB, PLA2G5, DCAF15, XAF1, ANKS1B, DICER1, MIDEAS, CTC1, SMARCA1, ACSF2, CELSR3, KIAA0825, PTPRO, ZNF551, RTF1, TFAP4, PPP1R12B, DDX23, ZNF575,
RAB11FIP2, EXOC7, EVPL, NFRKB, SDF4, ZC3HAV1, BEND3, TCEAL1, SS18L1, ZDHHC4, MYT1, NUMBL, MMS19, GMIP, PIPOX, KLHL35, RBM33, ATP13A3, HP1BP3, GPRASP2, CHAMP1, HMGCS2, ASL, POU6F1, MAU2,
DHX30, SLX1B, ING5, CYP4X1, MAP3K1, HOOK1, NAV2, PAM16, TBC1D20, MIOS, SPR, BAG4, PLXNC1, PHF2, SLC2A9, CRACR2A, UBXN11, TRMT13, ZNF707, ARV1, ETV4, ZNF629, CGN, DNAJC25-GNG10, TRIM21,
CNOT1, ZBTB12, CC2D1A, XRN2, WDR46, ZNF786, TIPIN, LYRM9, STAR, SUN1, KEAP1, CNOT6, FBXO21, EIF4G3, DDX46, DPYSL4, CASP7, RFC3, NLGN1, BTBD8, LTA4H, TSPYL2, SOX11, RBBP6, CAPS2,
CEP164, FHL1, SMOC1, MAGED1, TRIP13, DIAPH1, PCDHGA8, CAPN10, TGFBR3L, GPSM1, BRD9, DMRTC1B, PLA2G4E, STAT1, ADGRG2, PUM1, GALNT13, GSPT2, TRIM32, RNF150, ANAPC1, LUC7L3, FRRS1L, ZFP37, ROBO1,
NOL3, DHX33, SH3RF1, PCDHGB1, ADAM11, SPPL3, MOV10, PCDHGA6, PATZ1, SRSF12, RNF169, WDR26, AKAP1, ETV3, RSBN1, IP6K2, PML, PCDHGB2, GOLGA2, ZNF518B, DGKE, PMS2, TRIP12, LRPAP1, TMEM8B,
RNF2, IGF2BP3, CIRBP, CDK9, GLG1, MINAR2, SF3B2, TTC28, PXN, UBC, NCOA1, PCSK7, MTFMT, TBC1D2B, OCRL, ZNF665, NOP58, TPR, EIF2AK2, DCDC2, RNF180, KMT2B, TET2, ABCB1, TMEM91,
NHS, TOB2, PROB1, MARVELD1, CSAD, MX2, MCM3AP, ZFAS1, JAKMIP3, RGSL1, KIF7, FBXO6, PODXL2, CAPN5, ZNF280D, PHF12, DDX55, ZBTB8B, METTL6, ABL2, ZNF45, ZNF880, URGCP, SNRNP200, FBXO17,
MAP3K7, CDH2, HDAC1, CTDSPL, USP4, ANKRD16, POGZ, PTPRJ, RSF1, EDC4, XAB2, TNNT2, XRCC1, STAG1, CUTC, TET3, PCDHB14, PPP1R9A, SBF2, NISCH, SLIT1, SUGP2, WASH3P, IL4R, SF3B1,
RAPGEFL1, POU4F2, P3H3, GRK6, TRAIP, WTIP, EEF1A1P5, TSPOAP1, ZNF354C, ZNF836, SGCB, UBB, POMGNT2, CHP2, LMTK3, MTDH, SLC2A4, CCDC71, WDR17, FHIP1B, IFI27L2, ARRDC1, GRK3, ZKSCAN1, DIPK1C,
EPC1, BBS1, PCDH11Y, CSRNP2, USPL1, HMGN3, FAM149A, PRKDC, IDH2, GPRIN1, TENM3, MTMR1, PSME2, QTGAL, SLC50A1, CREBBP, BPTF, NOL4, RAD51AP1, PCDHB4, ZC3H12C, RADIL, LDB1, BRAT1, RBM11,
USP36, SLC13A5, ZBTB49, MAN2C1, LHX2, FANCM, SHISA2, PCNX1, PRR12, BRD1, BRPF3, TIMM44, CCDC112, SNRPN, ANKRD44, EVC2, DDX47, ZNF217, PCDH18, SAP30BP, DHDH, ZDHHC16, ASTE1, GPALPP1, MAN1B1,
SLC30A4, XPA, TRIM39, ZKSCAN5, ECE2, EP300, LATS1, SFXN1, DMXL1, PPAN, ANAPC7, PIP5K1A, SFMBT2, NUP88, CRB1, MARCHF7, KCTD18, XPC, KCTD14, PCDHB6, JADE2, FBXO25, COL9A3, FKBP1C, XRN1,
FUS, ATXN1L, DIDO1, TRERF1, ZNF830, TGIF2, TAF5L, SEMA4G, MDM2, FLCN, GALNT10, DTD2, WDR1, METTL22, GSTO1, APOBEC3G, IRAK1, TET1, COLGALT1, NUDT13, SRP19, PYM1, SLC16A11, DCAF7, TCERG1,
DOCK3, LRFN4, SLC39A1, PLSCR4, COBL, ZNF777, PHF3, SLC52A1, ZNF639, FAM53A, GK5, TNRC6A, LRCH2, PRPF40A, E2F3, CCDC50, ZNF239, NRIP2, TIA1, MEG3, VIRMA, ERGIC3, PCNX3, MEG8, HGF,
IGSF10, HNRNPDL, TSPAN6, SLX1A, ZCCHC18, SF3B3, ABCA1, GPI, MMAB, APPBP2, NOB1, NFKBIL1, TMEM87B, NOX4, PARP14, IL3RA, ELOA, BRD2, PLCH2, MBOAT7, PCIF1, SLC22A17, ARSB, ADAMTS16, RIC3,
H3-3A, ABHD14B, SZT2, DNAJB1, FBRSL1, NCOR1, PABPN1, GTF3C4, JARID2, BCLAF1, CCER2, SV2A, B4GALT3, BRD8, MRI1, ARMCX5-GPRASP2, NCOA2, PLXNA1, SOCS6, DGKA, LPIN3, ST8SIA3, ANKRD39, ZNF574, TAF1C,
SNX22, SYT16, RNPEP, USP24, P4HA3, KIAA1755, ANGPTL4, SETD5, ZNF606, UBR3, ZNF641, SRSF2, TOR2A, RRM2B, CTDP1, FNBP4, ARHGEF25, CDC42BPB, CHM, PCDHB11, ARMH3, MPHOSPH6, MED26, SNURF, WDR11,
CPSF4, ANP32E, ZNF488, NEXMIF, RIMKLB, MYCLP1, LINC01089, ZNF841, KAT6B, UBR1, ASXL1, XYLT2, NLGN3, MTMR3, ZNF319, NELL2, CACNA1B, ZNF408, PXDN, QSOX2, POLM, SRCAP, MRPS9, TRIM25, ENY2,
ANKRD45, PLCXD1, DDHD2, TMCO4, TMEM191C, GEMIN5, B4GALNT4, NEIL2, ZBTB43, ZNF878, TARBP2, PNMA3, BBX, NFYB, SIRT1, CNTN3, PPP6R2, PRRT4, BCAR3, MED24, NELFB, OS9, DMRTC1, FAM169A, L3MBTL2,
OAS1, IGSF3, PLPPR4, PRRC2A, NOL6, TRAPPC9, MEAF6, CALY, IZUMO4, CNMD, KRT1, MBLAC2, ZFP28, ZNF354A, ADGRL3, PITPNM1, FAM193A, ZNF483, FBXW9, LRRN4, SPAG6, SND1, AMER3, FLYWCH2, ATAD5,
GUCY2F, ITK, KMT5B, METTL2B, TFR2, PLD6, GBP7, PCGF2, RPRD2, RBM26, ACTR8, PARP9, ZMYM3, MEPCE, THA1P, PPOX, DDB1, ZKSCAN3, EP400, EHMT2, PROZ, ARID1B, ZKSCAN4, SHISA3, XPO7,
KRI1, SAMHD1, HJURP, ALDH4A1, GUF1, HNRNPD, USP22, DRC1, STIMATE, ADGRB3, SMYD3, NAALADL2, PCDHB12, IFI27L1, KPTN, ZC3H18, HNRNPL, SPATA13, ARGLU1, WDR5, SMCR8, ACSF3, HMG20A, OBI1, GALK1,
MORF4L2, TRMT2A, ASH1L, EIF2AK4, CCNT1, GSE1, CHD2, NEO1, CMTR1, TRUB1, SPRED3, INSR, CACNA1H, FLOT2, GPR21, TOX, ERCC5, MYNN, BCKDHA, FCHO1, ALG10, DLL3, CAND2, CDC23, MAGEE1,
ANGEL2, RRP15, EFNA5, HNRNPH2, SRSF11, GLIS3, SLC30A1, IGF1R, JMJD1C, NAGK, PPP1R15A, BEX2, CNPY1, INTS6L, ESPN, FOXRED1, CBX4, BACH2, CBARP, VPS37B, TMSB10, PYGL, IL1RAPL1, DCLK3, THBS2,
ZNF286A, TRMT1, SAFB, AGO4, WDR83, CSNK1G1, LY6H, UBIAD1, RAPGEF1, BRINP3, TMED1, KLHL24, ZC3HC1, SORD, MIF4GD, ACAA2, TRIM28, ZFPM2, WBP11, SLC39A6, RPL10A, CMPK2, GLCE, LEMD3, DMAP1,
ZFP92, EEF2K, PCDH11X, HARS2, CHD8, PAFAH1B3, TREX1, FAM120C, HDAC6, NOTCH1, MCCC1, MAML3, CUL4A, ANKRD12, TLCD5, COL9A2, SUMO2, PRRC1, EHHADH, COMMD3-BMI1, DGCR2, AMBRA1, FMO1, SOX3, RANBP17,
KIAA0232, NAV3, SLC75A1, ARMCX6, REV3L, ABCC1, NRIP1, KLHL36, REV1, ZNF764, PCDH17, ENKD1, CKAP4, CKS1B, NOL11, GPD1L, SMAD1, CHD3, APOBEC3F, DUSP26, UPP1, SCAF4, SON, PLPPR1, CHPF2,
GIGYF1, MGST1, PLVAP, FRAT1, ALG10B, MID2, NUP188, DNAJC25, PCDHB15, SF1, PHF8, CACNA1D, ERAP1, WDR13, SUSD1, CRMP1, PIK3R2, TOP2B, TK2, STXBP5, HERC6, PRPF4, ZSCAN18, ELK1, SHFL,
DBN1, PREPL, DNAJC13, EIF4B, KLHDC1, STOM, DCHS1, HELB, FIRRE, THRA, BST2, RASGRF1, CNTN6, KDM2B, DENND6B, TRDMT1, KLHL11, RANBP3, NRXN2, PCDHGA2, DDX24, UFD1, AKAP8, CHRNB2, BRD3,
DGKD, SART3, TUBGCP2, PRDM11, CD200, ATRX, SERTAD2, IRS1, SPACA6, EFHC2, SUMO3, CSMD3, PPP6R3, NRDE2, PPAN-P2RY11, CACTIN, HS2ST1, ARFGAP1, TEX15, PTCH2, IKZF4, LIX1L, ABCB4, SETX, ZFP57,
SILC1, RIOK1, LMAN1, CDO1, IFIT3, ZRSR2, BMI1, STRN4, SETD6, DYNLT1, PC, ISG15, GALK2, SH2B2, WASH4P, HDAC10, LTBP3, GLYR1, TAP1, FZD7, MARCKSL1, PEX26, IRF7, MACROD1, CLK4,
APOBEC3B, FAHD2B, NDST2, LRBA, MINDY4, CSF2RA, RSRC1, KDM4A, ZNF202, ASF1B, FILIP1, DGAT1, IFIT1, PTK2, GBP4, CBX7, IVD, OASL2P, ORC3, KSR2, TP53, UGGT2, SCAP, KIAA1143, CPT1C,
SLC39A8, ZBTB22, SENP7, PIAS3, NEMP2, WIZ, SLC18B1, ZNF605, CELF1, TMEM130, ZNF512B, KCNT2, PCDHGB7, RBM38, MRPL23, PCDHB5, HIC2, GALNT1, ISOC1, GRIN1, PAPLN, ASXL3, GPR179, PSMB10, ADAMTS19,
TECPR1, PPME1, DDX42, ZSWIM8, ZNF292, GTF3C1, PUM2, DIS3, SPAG9, IFIT1B, RIC8A, MROH2A, CCL28, PAOX, SESN2, CCDC82, TESK1, STRN3, EVC, ZAN, CBR1, DDX6, MICAL1, DSCAML1, NUCKS1,
ZBTB38, IPO9, GFPT1, STRIP1, CCNO, CHDH, SUPT6H, RNF38, TNNI1, ZNF112, ZNF142, BRCA1, NFX1, ANO5, SKA2, GOSR1, OR7D4, CHERP, ASXL2, IKZF5, CCND2, PKD1, RNFT2, PLPPR5, NME4,
INTS2, TAOK3, SMAD3, EN2, ZMYND11, DDX60, CPSF1, RACK1, KDM4C, ACTR5, SPG7, KLF8, NPRL3, STAG2, NOM1, ZNF267, SIN3B, CSRNP3, LAD1, ELMO3, MAST1, SPC24, TANC2, RICTOR, BEX1,
SRSF5, FYRD1, ZNF219, CACHD1, TRO, ERCC3, PCDHGA4, RSAD1, ZMYM2, GPN3, NRBP1, ALK, RASSF1, ZNF347, PCDHB3, RBM15B, RAB9B, RASL12, NUP205, RDM1, RBM3, USB1, EHMT1, TMEM201, ECH1,
RAVER1, ZNF184, CORO7, COG7, CAMSAP2, MTA1, RNF213, ADAMTS18, IST1, RAC3, RNASEL, SLC7A4, LENG8, SRRM2, IRF9, FADS3, MED12, RLIM, TAPBPL, KIAA1328, USP11, MCM7, TXNDC11

Study: GSE114674
